K562 GSK1070916 1ΜM 24H
Homo sapiens, Enrichr library Sciplex Drug Perturbation Signatures 2025

Set type: genes differentially expressed after treatment with a drug or compound
Resource: https://jaspar.elixir.no/

Up-regulated or higher (499):
PLEKHA5, ABCC4, ST3GAL2, ZNF714, HERC1, ANKRD11, BICD1, RYBP, SKI, SENP6, IGF2BP1, CIRSR, APOLD1, SLC25A37, SLC7A5, DNAJC1, ZNRF1, EXOC6, WWOX, BRD4, PHF21A, MRPS25, GNGT1, RPL38, EHMT1,
DENR, VIM, NUP58, TMBIM6, FBXL17, CEP350, ST8SIA6, UBE2E1, PHF3, ARHGAP24, MDK, XRRA1, NFATC3, PARP1, MLLT10, BSG, LMBRD2, WARS1, CWC27, GDNF, STAU2, ZFPM2, SPPL2A, RPL10A, TRIM28,
THADA, PCDH9, COL21A1, TRIM5, IQGAP2, PSPC1, GOLIM4, NFIA, GRB10, SCAP, IGF2BP2, MAPK1, SNRPA1, SLC39A11, RHAG, CENPF, STK38, MGAT5, MAP2K5, USP14, RPS3, WRN, SLC7A2, RPLP1, RAB31,
FARS2, ST3GAL3, GMPR, SCD, ARMC8, FBH1, DST, PPP1R12A, URI1, NAV1, CKAP2, BRWD3, MPRIP, SDCCAG8, OS9, EPRS1, WNK1, PLEKHA2, GDA, DGCR8, CSNK2A2, SLC36A1, UBAC1, MTREX, SAMD4A,
SF3B1, TP53BP1, SIL1, CTCF, PAN3, MAPKAP1, MARCHF6, PPM1F, SAMD8, SLC19A1, FKBP11, RALA, NALF1, SEL1L3, EEF1D, ACBD6, ZBTB35, NCOA6, PLCB1, MSI2, MAP3K2, PAXIP1, TRAPPC12, GOLGB1, TRAM1,
SLC6A8, XKR3, IGF1R, NRXN3, ITGB1, RPL14, LOC112694756, RACK1, RAB10, LMBR1, ATE1, MCM5, SFSWAP, CHST11, ANP32A, RPL18, SFTPA2, RHPN2, RPL32, UBC, KIF18A, ARID1A, KRT19, PTPN4, PARD3,
PCCA, FANCM, PIK3CA, YIPF5, ARID1B, KDM5A, USP34, KIF2C, JUP, SULF2, AAMDC, NRIP1, WNT5B, KRT8, ZRANB2, LARGE1, HBS1L, ALG8, SERBP1, RAPGEF1, HIPK2, CNOT4, NMRAL1, UBE2L3, GIT2,
ZNF586, LDB2, LRIF1, SMC1A, THRAP3, TMEM131, COX8A, RIMOC1, ADAMTS6, HMMR, YWHAE, GPR137, RPS2, ANKRD23, MMS19, MAP3K5, RBL1, BCOR, EFR3A, SLC2A3, NUFIP2, IDUA, UBAP1, TTC17, SPTLC2,
LAPTM4B, DHDDS, ZNF638, HEATR5B, IQCB1, GAN, ERMP1, TNFAIP8, KIAA0319L, NUCKS1, LETMD1, RABGAP1L, ATXN2, TNIK, ZNFX1, NEMF, TFB1M, DPY30, SEPTIN6, JPT1, MOB1B, TANGO6, PGK1, CLYBL, URB2,
ASCC1, HECTD1, FANCC, HBG1, RAD23B, ZNF611, GPHN, USP42, HIVEP1, GATAD2B, SCFD2, SUCO, RPS19, ZC3H18, PPP4R3B, CASS4, BAZ2A, ATP5MG, WDR45, HDLBP, RBFOX2, CHAF1A, WARS2, CCDC47, SEL1L,
MACO1, LRIG2, AGR2, LUC7L, PCBP2, KIFAP3, EXOC2, KIF5B, VMP1, TNRC6B, EPB41L5, RPL13A, SRSF4, TOP6BL, KRCC1, PRR11, TENT2, HNRNPC, PMEPA1, CMBL, CHPT1, TFDP2, PRKRIP1, SPIDR, ASPM,
GTF2H3, MAPK8, EEFSEC, MUSK, ATP5MC2, FOXJ3, PROS1, GNB1L, MBOAT1, HMGA1, TMEM164, ANKRD26, SEPTIN9, PDE7A, MINK1, SFMBT2, RAB3GAP2, INSIG1, ANKRD28, LDAH, ELF2, CPPED1, PISD, NUDCD3, NOL4L,
DTNBP1, RPS15, TBPL1, BRK1, SLC25A21, GAPDH, TRAF3, COLGALT2, LIMS1, CUTA, FASN, CUL5, TOP2A, ABHD18, NLRP1, SMG6, FHIT, VDAC2, DTWD2, TGFB1, FRMD8, UBA52, AK1, SERPINB6, H3C4,
PPP1R12B, VPS13B, RORA, FTO, UBR4, TMEM63A, DSCAM, TMEM184C, SERGEF, COMMD1, FAM222B, KRT18, DESI2, FRYL, SLC25A42, SATB2, COA1, MYDGF, OTUB1, CTNNB1, NDUFS5, PKM, SLC5A3, PIAS1, TMEM192,
MTHFR, EIF4E, RPS21, MTDH, HMG20A, SLTM, TRIM33, ZNF146, LARP4B, ESRRB, WDR70, TSEN2, H3-3B, CAMSAP1, SDHB, NEK1, MNAT1, STAG2, CSTPP1, MYH9, CREG1, QSER1, RPL7A, KIF13B, STAT5A,
ARL15, VOPP1, INTS2, SMYD3, PPP2R5C, AHNAK, ANAPC1, DMD, PLD3, CENPP, PIGU, XBP1, MAP3K1, MCM9, HERC2, CDC42, MDC1, PPP6R3, FCHSD2, OPHN1, KIAA0586, RBM28, ACSM3, CEP128, TMEM38B,
NEB, ABL1, XPR1, OLA1, MAP3K4, THSD4, NCAPD2, EIF3J, ZNF100, RPL36A, RLF, TBC1D5, SLC44A5, TAF1, ZNF609, BTBD7, PHF20, TULP4, PCSK6, ARID2, THRB, VRK1, PITPNA, CPED1, SETD2,
GNB1, PLEC, ARHGAP11B, USP3, RBM39, N4BP2L2, EEIG1, APTX, BCAS3, PSMD4, ACER3, AIG1, IMMP2L, TMPO, MBNL2, ELAPOR2, SLC3A2, RPS18, FBXO11, EMC10, DOCK8, DDOST, FOXO3, EHMT2, MED15,
CFDP1, TIMP1, ZNRF3, FBXO34, ARHGAP5, NCOA2, SEMA3C, DMGDH, WDR82, RSRP1, PRKAR2B, YIPF4, AGAP1, KLHL27, ATRX, RPL23, STAT5B, CPSF4, RPL37A, SCAF11, USF3, NCAM2, ELAVL1, KDM1A, PDSS2,
DIP2B, DCAF7, STT3B, GLE1, ASXL2, MROH1, TTC19, L2HGDH, ANK1, SRRM2, COPB1, ERBIN, ALKBH5, MICU1, PSME4, FANCD2, SLC44A4, RBM25, SNX14, GBE1, RCOR1, ZFR, MARCHF3, PPFIA1

Down-regulated or lower (499):
SCN9A, WDTC1, RSRC1, CNST, CUX1, GRID1, UBA6, CREB3L2, ABCF1, BLTP3A, PDIA5, HBZ, TPR, NFAT5, SOS1, DIAPH1, WWC2, CCNC, FAM120A, HIP1, LIMA1, PCGF6, RHEB, USP33, RFWD3,
RIOK1, ARFGEF2, CDC42SE2, APOE, MRPS9, DNAJC7, PRC1, DCP1A, GULP1, ESCO1, UBE2D2, DNAJC2, WSB2, ABI1, ATP6AP1, MAP3K20, ZNF83, ESYT1, CCSER2, ANTXR2, RAP1B, CMC2, SUCLG2, TRIP12, SLC25A43,
CLCN6, RNASE1, YARS1, ATF7IP2, POLR2B, LAPTM5, SUZ12, SRRM1, KPNA1, PSEN1, PARP4, URB1, SCG3, TERF1, FNDC3B, LIN52, ZEB2, TOP1, FDPS, P4HA1, PSMD3, JMJD1C, ZNF215, DNMT3B, MICAL3,
MYO1D, GAPVD1, NUP205, OSBPL8, YAF2, PRPF38B, PTP4A2, CSMD1, CHCHD3, IGF2R, ZNF106, CANX, RANBP2, UBR1, NCOR1, FLNA, ARF1, USP48, SBF2, CEP170, ARL5A, CTBP2, HOOK3, MFHAS1, EML2,
SAMSN1, CCT3, SMIM44, NKTR, REV1, PALB2, GATA1, SACK1A, TRPM7, DYNLL1, PPP3CB, CLINT1, MOB3B, LARS1, NT5C3A, AFF1, TM2D1, TUBB, SIPA1L3, SARAF, HYCC1, YES1, PDXK, BMP2K, METTL8,
SYNJ2, RABEPK, WDR26, SIK3, TCF12, ITFG1, CD2AP, DEAF1, SEC24B, CMIP, IQGAP1, XPNPEP3, ANK3, CIZ1, TIMELESS, RSBN1L, CAPZA2, AIFM1, TAOK1, MARK4, CFAP161, CNOT6L, NUDC, LRRC8B, FBXO22,
TMCC1, UBAP2, FASTKD1, TBL1XR1, RELN, PHACTR2, DNAJC6, TRIP11, LONP1, RAD54L, ATP1B3, MAP3K3, PRRC2C, TAC4, MMAB, RAB40C, GGA2, SEC22C, SNX9, ENPP3, PCMTD1, ANKMY2, KLF3, B4GALT2, DDI2,
NAA25, ZC3H13, PSMA5, VRK2, BAIAP2L1, CDIN1, ANKMY1, SRGN, DNAAF9, PUS7, NR2F2, DDX50, GFPT1, MAN1A1, SNX3, UBE2J2, FAM171A1, ACTR2, SLC20A1, MCAM, PLCD1, FCHO2, CCDC91, MRPS18B, SKAP2,
MAPRE2, ARHGEF12, SESN1, DDX52, PHKB, PSMD13, SSR1, DENND4C, USP24, NR6A1, BACH2, PAICS, SEC31A, ZFC3H1, BMS1, SYAP1, FANCA, DCUN1D4, MBD5, CD55, SLC25A15, SORCS1, PHTF2, PRPF4, NUP153,
ORAI2, MAML2, EPS15, TXNRD1, PHLPP1, CD63, MICAL2, PRAME, ZC3HAV1, RNF213, SESN2, NUP214, CNNM2, ENOX2, BLTP1, SLC38A6, CDK13, SPTY2D1, GTF2IRD1, SND1, KATNBL1, KIF21A, ZBTB38, TNPO3, PGRMC2,
PTPRJ, MACF1, HSPA5, EGLN1, CDC42BPA, TGFBRAP1, KMT2A, ABHD3, GNAQ, MYB, NSD3, GON4L, CRPPA, TBCK, SRSF3, DMXL2, SEMA3A, SSH2, CALR, TLE5, INTS11, SAMD1, COPB2, NAA16, ZNF518A,
YEATS2, KMT2E, GAK, RBBP4, SPTAN1, NMU, ARHGAP6, NT5DC3, BPTF, TBL2, LCORL, ACTN4, TRIM27, ABHD2, OTUD4, LYN, UBR5, AHCYL1, VAV1, ZNF207, MKI67, MARCHF7, RAB8B, MTRFR, OSBPL3,
ACBD3, PPA2, NSMCE2, SLC6A6, CAPZB, NDE1, ADNP, AGO2, ATAD5, PLOD1, SS18L1, MVD, MTHFD1L, ADGRB3, CCNI, PABPC4, MMP12, DSTYK, LUZP1, MRE11, ELP4, UBE2D3, ARHGEF6, NFE2L2, SPRED2,
ZMYND8, CEP70, CDK17, AKAP9, LARP1B, SCAF8, TFRC, PSMA1, MTMR9, SPTBN1, PTPN2, ALG13, TMEM131L, HSP90AA1, WAC, PPP1CC, PTPRA, MAP4, AKIRIN1, MED13L, TMEM209, SSX2IP, ADGRV1, NPAT, TRPS1,
YTHDF2, RAI14, ARPC2, DDX56, AGO1, UBP1, PICALM, SMC4, ACADM, HSPA9, GATA2, ESR2, COP1, SMC3, PRKDC, ST6GAL1, LSM2, COLGALT1, RNF216, BCAT1, SLK, PHC2, RPL5, NRDC, FOXP1,
PPIP5K2, ATG14, CLSPN, SREBF2, SLC33A1, INVS, INPP5B, CACUL1, RSF1, CTNNA1, ODF2, VCL, BCCIP, ACTR3, ZCCHC7, SLMAP, DYNC1H1, AHDC1, ADAMTS3, DNAJC13, RNGTT, PDCD6IP, CLIP1, TPST2, EIF4G2,
IRAK1, TCF20, ZNF395, CAPN2, STMN1, NLK, ETNK1, CBFA2T2, PDS5A, ABL2, FYB1, ADSS2, ZKSCAN1, CBL, SETX, GPBP1, PROC, NACC2, FNDC3A, SORT1, ZNF804B, ALDH1A2, HSP90B1, GDI2, NSD2,
PRKCA, PLEKHM2, TFPI, PSMA3, SSBP3, DHRS3, CCDC12, TOMM20, PCSK7, MAGI3, DNPEP, SLC7A11, RICTOR, PDIA3, DENND4A, EIF3A, GGNBP2, PPM1G, FBXO28, SOX6, MAP4K4, MRPL13, CADM2, VARS1, RINT1,
TUT4, SF3A3, ARHGAP35, POLR1A, GNA13, STIM1, PRKX, SMARCC1, NONO, PLIN3, TTC28, HSPD1, IGF2BP3, TNPO2, EPM2AIP1, PDCD10, ATP6V0A1, NCOA4, WASF2, CD44, KLHL5, FNBP1, LARP1, KPNA4, AK8,
FAR1, GLUL, CLIC1, RBBP8, EFCAB14, TMEM135, GRIN2D, ARL13B, EMP3, METTL2A, WTAP, BOD1L1, RNF149, CHD8, CDR2, CDYL, PPP1CB, CEP192, ARID4B, HBE1, ZNF804A, CUTC, EIF2S3, CCDC57
